# CPC014 PC3 24H-hy-10966-10.0

Organism: Homo sapiens
Source: Enrichr library LINCS L1000 Chem Pert
Set type: genes differentially expressed after treatment with a drug or compound
Resource: https://clue.io/

Up-regulated or higher (40):
ABCF2, AGPAT5, ALDOB, AMDHD2, AOX1, AP1S1, APEX1, ATP5F1D, C2CD5, C6orf62, CALD1, CBLL1, CIZ1, CLCNKB, CUL4B, DBI, DBP, DCAF11, EHD2, ERG28, FBXO9, FRZB, GFAP, GINS3, GPATCH1,
H2BC8, HUNK, HUS1, IQGAP1, ITGA2B, KCNA3, LMO4, NOTCH1, SHC1, SMNDC1, SNCA, SYNRG, TAF4, TAPBPL, TCP11L1

Down-regulated or lower (51):
TARBP1, BBS4, PCM1, ESS2, UGDH, CDKN1C, ARID4B, AURKA, IL16, PHGDH, ESRRA, EVA1B, FGFR3, CLN8, ASPH, CLDN7, HBB, AMZ2, FERMT2, GAPDH, ARL3, ABHD2, IL17RB, ASB9, AP1M2,
FANCI, CEP68, HLTF, CCL19, HOXA5, ABCD3, PUM2, ACSBG1, HGF, FTSJ1, SKP1, AQP1, SLC2A6, AKT1, BTC, DLX5, TFDP1, CALM1, ARHGAP33, MYBL2, BID, ADRA1A, IGFALS, RFNG, LINC00574,
CDKN2D
